Set: Cytarabine_SW 900
Species: Homo sapiens
Database: Harmonizome dataset Tahoe Therapeutics Tahoe 100M Perturbation Atlas
Description: Cytarabine perturbation in SW 900 cell line (Tahoe Therapeutics)
Set type: drug perturbation
Association: gene-drug perturbation associations by differential expression of gene following drug perturbation
Measurement: gene expression by RNA-seq

Increased expression (100):
GBE1 CXCL8 NAMPT ITGA2 ITGA1 RBPJ NDRG1 CD109 FAM13A MAP4K4 TRIO PLOD2 HIF1A OGA P4HA1 GRB10 ZNF292 PRELID2 AHR SPTBN1 RPS12 NUCKS1 BIRC3 PRRC2C PLIN2
UBA6 UBR5 PTK2 DCBLD2 EPS8 PELO HMGA2 RAB8B TPR WAC YWHAZ EREG ERO1A ADAM17 RAD51B RPS6 UGCG CDC73 AKAP12 XPO1 ABCA1 BNIP3L CAB39 PAG1 B2M
ENO1 ITGAV FBXL5 SEPTIN7 FNDC3B KCNMA1 FHIT YEATS2 SPAG9 SPATS2L MYOF PNISR AKAP10 SFXN1 PPFIBP1 RICTOR VIM KMT2E ACTR2 HIVEP2 B4GALT5 NFKB1 ARRDC3 SDK1 MAP4K5
TPD52 HUWE1 NCKAP1 MT2A NUP58 ACTR3 RIOK3 DOCK5 POFUT4 HELZ GCC2 HDGF SLTM TNKS KMT2C PTBP3 CAPN2 MYO1B GPRC5A STC2 IMMP2L GOLPH3 MAP4K3 PSMD14 PTPN14

Decreased expression (100):
FTH1, CYP1B1, HSPA5, GAPDH, HSP90B1, ZSWIM6, CD55, EXT1, TMSB10, GLIS3, FTL, CANX, FN1, ABL2, POLR2A, NRG1, SYT1, LMNA, EFNA5, HDLBP, CRIM1, ATP2B1, ASH1L, CALR, LOC112694756,
UGDH, SCD, H1-0, FOS, TXNRD1, EZR, PTMA, PDE4D, RRBP1, SIPA1L1, VEGFA, CALU, RAB7A, BLZF1, FOSB, APP, TMEM263, GOLGB1, ARF1, BICD1, EGR1, RPLP1, AEBP2, ANKRD28, KDM5B,
CDH11, NRP1, RPS24, AHRR, RALY, ATF3, PHLDA1, TNS3, MBNL1, TAS2R14, ARIH1, STAU1, ARL6IP1, YBX1, IRF2BP2, TMBIM6, DDB1, ANKHD1, ADIPOR2, SLC38A2, INTS6, AOPEP, PALLD, MAP1B, RABGEF1,
SDHA, CDK13, LOC102724023, PCBP2, KCNQ5, RASAL2, RPS21, ATP5F1B, BRD2, DSTN, HMGB1, BAIAP2, ATF6, RPS6KC1, TPI1, ABLIM1, IFRD1, RPS19, HNRNPH1, LMAN2, LARP4B, SFPQ, TMED9, UAP1, NFKBIZ
